CPC006 SW620 6H-peitc-10.0
Homo sapiens, Enrichr library LINCS L1000 Chem Pert

Set type: genes differentially expressed after treatment with a drug or compound
Resource: https://clue.io/

Up-regulated or higher (79):
- TAFAZZIN (tafazzin, phospholipid-lysophospholipid transacylase)
- ADSL (adenylosuccinate lyase)
- GYS1 (glycogen synthase 1)
- ALDOA (aldolase, fructose-bisphosphate A)
- DHX9 (DExH-box helicase 9)
- ETHE1 (ETHE1 persulfide dioxygenase)
- COPZ1 (coat protein complex I subunit zeta 1)
- CDHR1 (cadherin related family member 1)
- CLEC1B (C-type lectin domain family 1 member B)
- GJB5 (gap junction protein beta 5)
- LOXL1 (lysyl oxidase like 1)
- SYTL2 (synaptotagmin like 2)
- GAR1 (GAR1 ribonucleoprotein)
- DNAJC22 (DnaJ heat shock protein family (Hsp40) member C22)
- CACFD1 (calcium channel flower domain containing 1)
- BAX (BCL2 associated X, apoptosis regulator)
- ARHGAP35 (Rho GTPase activating protein 35)
- BTN3A3 (butyrophilin subfamily 3 member A3)
- CERS4 (ceramide synthase 4)
- MAGOHB (mago homolog B, exon junction complex subunit)
- CREB1 (cAMP responsive element binding protein 1)
- HLTF (helicase like transcription factor)
- HADHA (hydroxyacyl-CoA dehydrogenase trifunctional multienzyme complex subunit alpha)
- USP14 (ubiquitin specific peptidase 14)
- B3GALT1 (beta-1,3-galactosyltransferase 1)
- DNAH3 (dynein axonemal heavy chain 3)
- SMC1A (structural maintenance of chromosomes 1A)
- GNG5 (G protein subunit gamma 5)
- AQP1 (aquaporin 1 (Colton blood group))
- DDIT4 (DNA damage inducible transcript 4)
- APBB2 (amyloid beta precursor protein binding family B member 2)
- ITGB5 (integrin subunit beta 5)
- CASKIN2 (CASK interacting protein 2)
- BNC2 (basonuclin zinc finger protein 2)
- CYLD (CYLD lysine 63 deubiquitinase)
- APEH (acylaminoacyl-peptide hydrolase)
- AUP1 (AUP1 lipid droplet regulating VLDL assembly factor)
- ANK1 (ankyrin 1)
- POLD4 (DNA polymerase delta 4, accessory subunit)
- KCNK7 (potassium two pore domain channel subfamily K member 7)
- ABAT (4-aminobutyrate aminotransferase)
- CD81 (CD81 molecule)
- HLF (HLF transcription factor, PAR bZIP family member)
- MELK (maternal embryonic leucine zipper kinase)
- CLN3 (CLN3 lysosomal/endosomal transmembrane protein, battenin)
- DICER1 (dicer 1, ribonuclease III)
- GGCX (gamma-glutamyl carboxylase)
- HEBP1 (heme binding protein 1)
- CASP1 (caspase 1)
- SLC14A2 (solute carrier family 14 member 2)
- CCR3 (C-C motif chemokine receptor 3)
- ARID4B (AT-rich interaction domain 4B)
- ALDH9A1 (aldehyde dehydrogenase 9 family member A1)
- AVEN (apoptosis and caspase activation inhibitor)
- RECK (reversion inducing cysteine rich protein with kazal motifs)
- CCDC25 (coiled-coil domain containing 25)
- ASRGL1 (asparaginase and isoaspartyl peptidase 1)
- CDC45 (cell division cycle 45)
- PTK2B (protein tyrosine kinase 2 beta)
- ANKRD12 (ankyrin repeat domain 12)
- AMN (amnion associated transmembrane protein)
- EEF1D (eukaryotic translation elongation factor 1 delta)
- DTL (denticleless E3 ubiquitin protein ligase adapter)
- NFATC4 (nuclear factor of activated T cells 4)
- ALDOB (aldolase, fructose-bisphosphate B)
- CEP76 (centrosomal protein 76)
- ABCE1 (ATP binding cassette subfamily E member 1)
- EHD1 (EH domain containing 1)
- CEP97 (centrosomal protein 97)
- ERG (ETS transcription factor ERG)
- EP300 (EP300 lysine acetyltransferase)
- SYNGR3 (synaptogyrin 3)
- TMEM258 (transmembrane protein 258)
- BTNL2 (butyrophilin like 2)
- ESR1 (estrogen receptor 1)
- ADAM23 (ADAM metallopeptidase domain 23)
- AMZ2 (archaelysin family metallopeptidase 2)
- ACTG1 (actin gamma 1)
- HNRNPH2 (heterogeneous nuclear ribonucleoprotein H2)

Down-regulated or lower (27):
- TGM2 (transglutaminase 2)
- PSMG1 (proteasome assembly chaperone 1)
- GPD2 (glycerol-3-phosphate dehydrogenase 2)
- ASAH1 (N-acylsphingosine amidohydrolase 1)
- NPDC1 (neural proliferation, differentiation and control 1)
- OXCT1 (3-oxoacid CoA-transferase 1)
- ACSF2 (acyl-CoA synthetase family member 2)
- TNFRSF25 (TNF receptor superfamily member 25)
- ANAPC5 (anaphase promoting complex subunit 5)
- GRK6 (G protein-coupled receptor kinase 6)
- ARHGEF6 (Rac/Cdc42 guanine nucleotide exchange factor 6)
- KCNK10 (potassium two pore domain channel subfamily K member 10)
- DNTTIP2 (deoxynucleotidyltransferase terminal interacting protein 2)
- H2BC8 (H2B clustered histone 8)
- HTR3A (5-hydroxytryptamine receptor 3A)
- PPID (peptidylprolyl isomerase D)
- CDK10 (cyclin dependent kinase 10)
- ISL1 (ISL LIM homeobox 1)
- ATP2A3 (ATPase sarcoplasmic/endoplasmic reticulum Ca2+ transporting 3)
- AAK1 (AP2 associated kinase 1)
- CUL9 (cullin 9)
- ANGPT2 (angiopoietin 2)
- URI1 (URI1 prefoldin like chaperone)
- GAPDH (glyceraldehyde-3-phosphate dehydrogenase)
- ECEL1 (endothelin converting enzyme like 1)
- TAOK2 (TAO kinase 2)
- ACTB (actin beta)
